# TRIO knockdown 96h A549

Organism: Homo sapiens
Source: Enrichr library L1000 Kinase and GPCR Perturbations
Set type: genes differentially expressed after knockdown, knockout, mutation or overexpression of the named gene
Resource: https://clue.io/

Up-regulated or higher (300):
CHAF1A PNRC1 TCF20 MAPK8IP3 NCR1 OR1D2 PEX6 FRMD1 SOX4 TSBP1 ZIC3 GPR32 HESX1 R3HCC1L SPSB3 NEB CTAGE11P SLC6A9 MAB21L1 OR12D3 FBXW4 KCNB2 COQ8B CRHR1 GRIN2B
GJA5 CHAT ADCYAP1 HS6ST1 P2RX3 CPT2 IL9R CHRNA2 ALX3 KLHL1 TAS2R1 SNCB ADAM11 CNGB1 TAF1B CABP2 ADAMTS6 HIGD1B GRID2 ARMH3 RLF CYP2C19 GFM1 ADCY2 OSBPL7
IFNB1 ZBTB22 NRXN1 SPATA6L BCAT2 GHRHR RHPN1-AS1 DDO GSTT4 SIRPA TIAM2 RUNX1T1 NCR2 GPR19 RFX1 MINDY2 APBB3 CRACDL CLSPN ANKRD34C TNNI3K PTPRB RBM12B-AS1 ZNF221 LCOR
SCN5A VGF THRB LGALS13 CCDC177 SMCP DBP H4C13 MKRN7P USP53 KIR3DL1 CADM3 FAM182A ZFHX2 GRIA4 SLC2A4 TREM1 HCAR3 CCZ1 SLC8A2 KANK1 RREB1 NR6A1 CDADC1 TAS2R8
TMT1A CLDN17 HCN4 CROCCP3 MC3R TRAPPC6A KIR2DL4 NGB HCG9 NPRL2 JPH2 PRR5L GAS8-AS1 BRINP1 PPP1R37 S1PR5 WRNIP1 B3GALT1 MBL1P SPAM1 CACNB4 KRT37 KISS1 DRD3 WDR41
HHLA1 TBR1 CBFA2T3 CYP2U1 KIF25-AS1 ARMC8 TRAPPC9 VPS50 CRYBB2 KLF1 BCKDK PAX3 CDHR5 LRIT1 TLX1 SOX14 PFKFB1 GRIN2A AKAP13 RNF38 KRT12 ANK2 GH2 KIF26B KHDC4
UNC45A CACNB2 PPBPP2 PIM1 DCC LRP5 TTC22 HNF4A LOC220077 FRYL GMEB1 PRRG3 PSG2 GK2 C19orf73 ADAMTS7 MSI1 HTN1 GNRHR TCEA2 KIF3B ZNF345 SCUBE3 HBP1 CEP295
PROP1 TARS2 EDA FRMPD1 GCK GRIK1 MYO3A ZNF862 JMJD4 E4F1 GRIK2 MAPK4 AR BMP8B GNL3LP1 DNAJC17 SHANK1 ADAM3A PLXNB2 OR10H2 RO60 FLJ20712 CNGA1 THPO ACADL
DNAJB5 FZD8 GRIP1 USP49 TNRC6B GABRB2 DNAH9 PDE6B ATPAF2 PAX4 MIR622 OR3A1 SLITRK2 PMCHL1 KATNB1 MPO DUX4L8 SLC2A11 FCN3 BBOX1 OR1E1 IL17A NDUFS7 BRSK2 HR44
EPCIP HRH4 MSL2 WARS1 TLE2 RAB40A NOVA2 KCNJ6 ZBTB7A CBX2 MTRF1L MIER2 CHRNA4 BAIAP3 SSTR5 MCCC2 ZBED4 CD2BP2 CYTH2 CEACAM21 EMSY OR10J1 TMEM143 ADRA1A SIGLEC8
GTPBP1 SLC4A3 LOXL3 RAP1A RIOK2 NPAP1 RPGRIP1 CHRNG H4C1 ATP1B2 CCR3 OR10H3 DYRK2 IL25 FRMPD4 IVD NALF1 EFHC2 MFN2 CCL27 AVPR1A BMP10 DENND1C FOXE3 KRT31
HSD3B2 IFT22 ACTMAP CSRNP3 ADCY1 ARSD DIAPH2-AS1 KCNA10 IFNA14 IFNW1 OR2F1 PDX1 PDE11A KIR2DS3 SLC66A3 NABP1 MYO1C CABP5 APOL5 FN3K CREBL2 KCNJ16 BRS3 TEP1 ATP1A3

Down-regulated or lower (300):
AAR2, ABCG4, ACKR5, ACOT9, ACP6, ACTR1A, ADCK2, ADCY3, AGTR2, ALS2CL, ANKFY1, AP1G2, ARAP3, ARGLU1, ARHGAP29, ARL3, ARL8B, ASCC1, ASF1B, ATF7IP, ATP1B1, ATP5MC1, ATP6V0B, B4GALT4, BIN3,
BIRC5, BORA, BORCS6, C11orf58, C14orf132, CARS1, CBLL1, CBR4, CBX3, CCDC22, CCDC85C, CCL20, CCT4, CCT5, CD5L, CDC6, CDHR1, CELF2, CELSR3, CFL1, CHAD, CKLF, CLASP1, CLCNKB, CLINT1,
CLIP4, CMPK1, COL7A1, COPZ1, CORO1C, COX7C, CPA2, CRY2, CRYGD, CSF1R, CTSL, CXCL11, CYREN, CYTH1, DDB2, DDX46, DDX54, DNAJB12, DNAJC16, DOCK10, DPM2, DPY19L1, DTYMK, DYNC1LI1, E2F6,
EDEM1, EDF1, EEF1G, EFS, EMC8, EVI5, EXOC1, FLJ11710, FLNB, FUZ, G6PD, GCFC2, GDE1, GDF15, GEMIN2, GEMIN7, GET1, GMPPB, GNG4, GOLT1B, GOSR2, GTPBP3, HAAO, HAND1, HDAC4,
HGC6.3, HKDC1, HLA-DRB1, HNF1B, HNRNPM, HOXB3, HOXC5, HR, HSD17B10, IARS2, IGH, IL1RN, IL36RN, INPP5J, INPPL1, ITGA10, ITGAE, ITGB5, ITPA, KAT5, KCNAB2, KDM4D, KIAA0586, KIF14, KIF15,
KIF18B, KLHL36, KPNA3, KRT4, KSR1, KYNU, LAMB3, LARS2, LIMK1, LOC100127972, LOC100129250, LRAT, LSM3, LUC7L, LUC7L3, LYRM1, M6PR, MAP3K9, MAPRE3, MATN1, MATN4, MBTPS2, MCM10, ME3, MED27,
MED8, MFAP3, MFSD12, MKI67, MLEC, MNT, MRPL20, MRPL28, MRPS28, MSH6, MTERF4, MTMR14, MYL4, NAA80, NAPG, NCAPG2, NCAPH, NDUFAF3, NONO, NOS1, NPTX2, NR1H3, NRBF2, NUBP2, NXT1,
P3H4, P4HA2, PAICS, PARN, PCGF2, PDE8A, PDGFRB, PEF1, PGAM1, PGK1, PHGDH, PIGK, PIN4, PLSCR1, PLXDC1, POFUT1, PPIA, PPIEL, PPIH, PPP3CB, PROSER1, PRPS1, PRSS23, PRSS8, PSMB6,
PSMC6, PSMD6, PSPN, PTBP1, PTGES3, PTMA, PUF60, PYCR1, QPCTL, R3HCC1, RAB14, RAF1, RAN, RANBP6, RANBP9, RBM28, REV1, RFK, RNF126P1, RNF7, RNF8, RNGTT, RPL30, RPL39, RPLP1,
RPN1, RPN2, RPS2, RPS23, RPS29, RPS3, RPS4X, RPS8, RPSA, RRP7A, S100A3, SDC2, SEC11A, SEC13, SEC22A, SEC24D, SENP2, SEPTIN6, SEPTIN7, SFMBT1, SH2B1, SH3GL1, SHMT2, SLC35D2, SLC48A1,
SLC49A3, SLC9A5, SLCO2B1, SMARCD1, SMO, SMYD5, SPDL1, SPHK1, SRM, SRSF11, SRSF3, STAT2, STOML2, STUB1, THADA, TIA1, TIMELESS, TMEM109, TMEM208, TMEM50A, TNFRSF12A, TOM1, TOP6BL, TPX2, TRAF3,
TROAP, TRPC1, TTC1, TTC12, TTLL5, TYMS, U2SURP, UBE2NL, UBR7, UQCRC1, USP33, VAPB, VLDLR, VPS37B, VPS41, VSIG10, WDR3, WDR74, WRAP53, XBP1, XPO4, ZDHHC6, ZMAT4, ZNF32, ZNHIT3
